CDR2
Homo sapiens, CM4AI KOLF21J CRISPRi Gene Perturbation Atlas, Harmonizome

Up-regulated genes (210):
RANBP10, CNGB1, SRGAP2B, HSPA12A, CXorf65, RUMY4, SLC6A17, CALHM5, RLF, GFRA4, C13orf46, AFAP1L2, MAGEA2, C2orf66, FBLN7, DHX9, CIAO3, RSPO1, SLC26A9, PTH1R, KRT31, PYHIN1, CYP2A13, SGCA, A3GALT2,
RSPH10B, RABAC1, ROPN1L, GSTA1, AKR7A3, PTGIR, CASP3, DYRK2, BUB1, UCP3, CHST5, FOXC2, FOXA2, AKR1B15, CD300E, EPCIP, KTI12, MT1E, GCSAML, LRRC10B, TPH1, DPP7, OR1C1, SPAM1, GAS2L2,
ACACB, ATCAY, LTK, RNF148, UBOX5, LILRB4, HBZ, GALNT5, GATA1, DCHS2, TMEM52B, PMP2, CDC20B, TUBA1B, XCR1, RNF39, GPHRA, CRH, ERICH3, SPTLC1, CFHR3, ART1, ADAM29, ZBED6, BPIFB3,
UPK1B, HNF1A, SPDYE11, GZMM, RRP36, EDDM3A, KCNE4, FAM163B, SMPDL3A, SCCPDH, AKR1C4, CLEC4D, PKD2L2, TG, ZNF84, ABCB11, ZMIZ2, TACR2, GPR12, MUC13, CCL24, GDF9, CDH5, CD5L, MYCBPAP,
THSD7A, GAD1, CRYBB3, CLYBL, LRRIQ4, ABCD2, CCNO, SCN3A, RHAG, LDHAL6B, PRSS54, IL37, CXCR6, GTSF1, CPLX1, SIX6, NEUROD4, DEFB108B, TCAF2, GDF10, POF1B, ST8SIA4, VCX3A, SYCP2, TTC16,
MUC22, HSPB7, EXPH5, NDST4, CXorf49C, MEPE, IL36G, LY6S, ISL1, CRIP1, GPR151, CEBPE, BTBD16, GRK1, ZC3H10, ICAM2, CCDC42, HAO2, NRGN, MACO1, CPA5, ACTA1, GBP3, PRG4, FICD,
CBLN2, FASN, FIMP1, HCRTR2, TEX26, UPF3B, HTR3B, AGFG1, MLC1, LRRC71, DYNLRB2, ZNF705A, DRC1, AQP7, CREG1, GPR150, P2RY4, TTLL13, UGT1A8, LRRC56, RERG, MSX2, ZMYND10, SH3GL1, PCDHGA12,
MT4, NR1H4, GLTPD2, SETD9, DCLRE1C, PTGFR, ISLR2, WNT8A, TMED4, OTOS, TM4SF5, ACTG1, SLA, BSPH1, C7orf57, RNF34, CEACAM8, DIRAS2, VWA5B2, STC2, PCDHAC2, MYB, PLN, SLC26A1, GNGT2,
LRRC61, C1QL2, CFAP206, CPSF4L, SEPTIN14, CTXN3, PFN4, CEP15, LY6K, AQP3
